Gene set: Variants segregating kbac families mm, PMC6690583 (Table2)
Species: Homo sapiens
Database: Enrichr library Table Mining of CRISPR Studies
Study: PMC6690583
Set type: hits from tables of published CRISPR screens

Genes (158):
ABCA9, ADAM11, ADAM28, ADGRV1, AFF1, AHNAK, AKAP3, ALG9, AMBRA1, AMDHD2, AMH, AMY1C, APOA4, ARFGEF1, ARFGEF3, ARHGEF28, ARMC2, ATP13A1, ATP8B1, B3GNT6, B4GALNT4, BECN1, BRDT, CABP7, CACNA1G,
CAPN10, CASP6, CBARP, CBY3, CCL15, CDC42BPB, CFAP36, CIZ1, CLPS, CNTF, CPB1, CPT1A, CRK, CTCFL, CYP4F3, DBT, DNAH2, DPYD, EBF2, EEIG1, EGLN2, EHMT1, ELF1, ENDOV, EPHB3,
ERICH3, FKBP2, FLG, FMN1, FXYD7, GDPD5, GIPC1, GRIA4, GUCA1A, HAPLN2, HHIPL1, HNRNPAB, HOPX, HSPB3, INPP5K, INTS2, KARS1, KCNH3, KIAA0232, KIF5A, KLF12, KLHDC3, KPNA7, KREMEN1, KRT73,
LOXL2, LPCAT1, LRP5, MAFG, MATK, MLLT1, MMP1, MS4A7, MSR1, MTIF2, MTOR, MYCL, MYEOV, MYOT, NCOA2, NDRG4, NIBAN2, NIPA2, NOP53, NPAS4, NTN1, PCCB, PCNX3, PDLIM5, PDS5B,
PHOSPHO1, PKIB, PKN2, PLXND1, POFUT3, POLR3G, POTEI, PPCS, PPP2R3A, PPP2R5B, PRAMEF12, PREX2, PSD4, PURA, QTGAL, RIC1, SARS1, SEMA6B, SF1, SLC22A16, SLC25A25, SLCO2A1, SLIT3, SMIM43, SNX7,
SP2, SPPL2C, SSC5D, ST18, STX11, SUN3, TACSTD2, TAX1BP1, TECR, TGFBR3, TICAM1, TIMCC, TMEM171, TMEM41A, TMEM94, TRAF2, TRMT9B, TSHZ2, TSPYL1, TTC14, TTC29, UPF3A, USP22, UTP20, VPS11,
VSIG10, WNT1, WNT9B, YIF1A, ZNF408, ZNF568, ZNG1E, ZSWIM8
